Organism: Homo sapiens
Source: Enrichr library LINCS L1000 Chem Pert
Set type: genes differentially expressed after treatment with a drug or compound
Resource: https://clue.io/

Up-regulated or higher (134):
AASS, ABCA4, ABCC6, ACAT2, ACTL6B, ACTL7A, ACVR1, ADCY2, ADH1B, ADIPOR2, ALCAM, AMDHD2, ANP32A, AP3D1, APC, APC2, ARAP2, ARHGAP19, ARHGAP22, ASCL1, ASGR2, ASMTL, ASPH, ATF4, ATP11A,
ATP2A3, ATP2B3, ATP6V1E1, BIRC2, BRAP, BRD4, C19orf53, CACNG4, CACNG5, CALU, CASP6, CBLL1, CCDC144A, CCR9, CD300A, CD3E, CD40, CDC42EP1, CDH3, CDHR1, CEP76, CETN1, CHD3, CHRNA4, CHUK,
CLDND1, CLEC4A, CNPPD1, COCH, COLGALT2, CPD, CUL9, DGCR11, DHRS7, DHX9, DSP, EIF3M, ELK4, EPM2A, EPS8L2, ERAL1, ERAP1, ERLIN1, EXOSC9, EYA2, FBXL12, FCGR3B, FERMT2, FLJ42627, FOXG1,
GADD45B, GHR, GNAT1, GOLGA1, GPER1, GRM1, GRN, GTF2H3, GTPBP1, HNRNPA3, HOMER2, HTR5A, ICA1, IFT122, JPT2, KCNJ12, KIF2C, KIR2DS5, MAPRE3, MISP, MPC2, MVB12B, NABP1, NALF2, NKAPD1,
NOP14-AS1, NOSIP, NOX4, NUDT21, PAX4, PDGFRA, PGGHG, PIK3C3, PIP4K2C, PLCE1, PLS1, PLSCR4, PPP1R17, PSMB8, PSMC4, PTN, RAP1GAP, RNASEH2A, RNASET2, SEC63, SLC38A7, STIMATE, SYK, TANK, TCAF1,
TCP11L1, TFEB, TIMM50, TIPARP, TLCD3A, TRIM13, UGT8, USP15, ZNF473

Down-regulated or lower (77):
BLTP2, DLEC1, PTPRC, CSPG4, CADM3, BCL2L10, CORO1A, PRKCD, ZSCAN12, LILRB3, TNIP1, CDC27, KRIT1, PAICS, ITGA6, CABIN1, NPC1, ANAPC5, PVR, RPL39L, HTATSF1, ZYX, ACRV1, CAPRIN2, DTNA,
ATP5MJ, GFRA2, CYLC1, GABRE, EPB41L1, GABBR1, ACKR4, UBE3B, CRK, AHCYL2, ATRAID, HCN2, PSMG1, CPNE6, ATP2A3, ARSJ, MAP1LC3B, CRISP3, BSPRY, RGS10, KCTD14, TOX4, PVALB, PIN1P1, NPM1,
ATXN1, HLA-DMA, CACNA1I, CXXC1, INO80B, TRIB1, GABRQ, COBLL1, ATP9A, CYSLTR2, CDK4, GFAP, TMEM242, NPR2, SRCAP, MRPS2, ITGA5, BICD2, ZRSR2, BAD, ATP6V0C, IL1R1, NR2E3, NREP, IL27RA,
AOAH, CNMD

Gene list: CPC006 HCC515 24H-pac 1-10.0
